trichostatin A-6085
Homo sapiens, Harmonizome dataset CMAP Signatures of Differentially Expressed Genes for Small Molecules

Set type: small molecule perturbation
Association: gene-small molecule associations by differential expression of gene following small molecule perturbation
Measurement: gene expression by microarray

Increased expression (97):
ACSBG1, ADM, AHNAK2, AKAP12, ALDOC, ANG, ANGPTL4, ARMCX2, ASAP3, CAVIN1, CCDC28A, CDKN2D, CEP112, CLGN, CORO1A, CRISPLD2, CXADR, CXCR4, CYLD, CYP46A1, DHRS2, DNAJC12, DNAJC6, DPYSL4, EFNB3,
ELOVL4, EPOR, FKBP1B, FYN, GABARAPL1, GEM, GLDC, GLRX, GPRC5B, GRK5, HEY1, HIC2, HOXA1, HYAL1, IFI6, IFIT1, ITM2C, ITPR1, KIF21B, KLHL24, LIMA1, MAPRE2, MMD, MUC3B, NEAT1,
NPC1, NR4A2, NR6A1, NRTN, NXN, OASL, PADI3, PBXIP1, PCLO, PIK3CD, PRPH, RAB3B, RAI2, RALGPS1, RGL1, RGS2, RNASE4, RPL3L, RTN2, RUNDC3B, S100A8, SELENOP, SERPINB5, SERPINB9, SERPINE2,
SERPINI1, SH3GL3, SIRT4, SLC17A7, SLC30A3, SPTAN1, ST3GAL5, STON1, STXBP1, SYNE3, SYT11, TBXA2R, THEMIS2, TMEM45A, TRIM2, TUFT1, TXNIP, WDR19, ZBTB18, ZCCHC24, ZDHHC11, ZNF204P

Decreased expression (100):
ACKR3 ADGRA3 ADNP AKAP8 ALOX12P2 AP5S1 ASPHD1 ASPSCR1 AXIN1 BANP BATF BRINP3 CALHM2 CASD1 CBFA2T3 CCND1 CCNL2 CCNO CHKB COA7 COIL CTCF CTDSP1 CYP26A1 DEAF1
DKK1 EXOSC10 FAM30A FJX1 FOSL1 FOXA1 GABPB1 GATA3 GMEB1 GMEB2 GPR87 GTF2I HIRIP3 IL15RA IMPACT INHBB IRAK4 IRS1 IRX5 ITPKB KEAP1 LMNB1 LUC7L2 LY6G5C MACROH2A2
MBTPS2 MEPCE METTL1 MPPED2 MSL1 NFIC NFKB1 NRIP1 NSMAF NUAK1 PDGFA PHLDA3 POGK PRR15L QTRT1 RANGRF RASGRP1 RBM23 SETD1B SLC6A14 SMG9 SPHK1 SREK1 SRSF4 STAG3L4
STC2 TCERG1 TLCD3A TMEM268 TRIB3 TRIM16 TRPS1 TSKU UBL4A UBXN8 WDR4 WDR43 XBP1 YAP1 YJU2 ZBED1 ZHX2 ZIC1 ZMIZ1 ZNF33B ZNF573 ZNF692 ZNF787 ZNHIT2 ZZZ3
